Organism: Homo sapiens
Source: Harmonizome dataset CM4AI KOLF21J CRISPRi Gene Perturbation Atlas
Set type: gene perturbation
Association: gene-gene perturbation associations by differential expression of gene A following perturbation of gene B
Measurement: gene expression by RNA-seq

Increased expression (234):
CRTAM, TNIP3, KLHL1, GLYATL1B, ZNF491, NR4A3, F11, HEATR9, ALOX5AP, FIMP1, DOK7, P2RY2, PRR20G, OTP, OR2A1, CATSPERT, PRB2, CPB1, TEX29, SLC17A7, B3GALT2, TNFRSF13B, ANKRD22, PGAM4, FCGR1A,
PLIN1, GPR55, WDR87, SLC5A8, CARD18, SLC22A16, SOX1, SRPX2, SLCO1B3, PNOC, TEX13B, DNASE1L2, CD300A, CEP295NL, OLFM4, TAS2R1, LOC124901872, HAS1, ANKK1, WNT8B, EPB42, VSTM2A, CRB1, HES3, NCF4,
PNMA5, UPB1, TCHH, LRRC14B, APLN, MISP, CD300LG, COXFA4L2, H2BW2, CFAP157, WDR97, CCDC187, RTL9, DEPP1, CES4A, SAPCD1, CIBAR2, H3C13, INSYN1, CIMAP2, SPATA31H1, EPCIP, TEX53, SPEGNB, FAM240A,
CIMAP1B, LOC124903372, PNLIPRP3, CXCL13, SPIC, TCF23, INSRR, C1QL4, MYH13, KHDC1L, NHLRC4, CCR6, CCDC17, LRRC3C, PABPC1L2A, GDF6, TMPRSS7, TREX2, TTR, GPR37L1, TBX10, OR2F2, GATA2, HNF1B, FOXD4,
OXT, POU3F2, PPP1R3A, RAD51AP2, IFITM10, HSD17B13, RP1, RETNLB, CD226, IRX4, GHRH, CD38, PSD2, CLRN3, CPSF4L, PODN, HS3ST6, IFNK, APOL1, TMIGD2, TRPM8, DUOXA1, FZD1, SPRN, FCN3,
CABP5, IL17REL, CCL27, TEX38, CT55, SLCO1C1, CST4, HLA-DQA1, DUOX2, SULT2A1, SCNN1D, LYZ, CTSS, TMC3, SLC6A20, LY6G6D, SLC25A34, CLEC14A, C1orf105, LGALS2, EOMES, SMPD3, C22orf31, ACOT12, CCDC87,
HMX3, ENTPD8, CD52, CBX8, TDO2, PRR23A, EPHB3, PRDM1, GSTT2, LY96, ITGB2, SPINK9, OR6J1, SLC22A7, FADS2, PRSS3, TCEAL5, AGA-DT, IFI16, SLC5A2, CNKSR1, ANAPC16, PPP1CB, TRIM59, TSPOAP1,
ZNF554, ARL4D, PIPOX, MCRS1, FBXW10B, PGAP1, CAPRIN2, CBR4, DR1, RPL28, SPIN1, C11orf86, ARGFX, SCYL3, SDHAF3, COL16A1, ETNK2, NDUFV2, CCDC167, ZNF48, DYRK1A, MAP2K6, RNF20, CGAS, CREB1,
SAAL1, GOLGA6L10, MBIP, UBE2H, FADS6, CD6, MAP3K20, WEE1, ZCCHC3, LRRC55, SFPQ, RAMP2, SLC44A2, GJA5, PCDHB9, NPSR1, RASL10A, MAP2K5-DT, ATP8A1, ASL, RAD51C, RASGEF1C, PPP4R3A, AK1, INTS15,
NTN1, GTPBP2, DEF6, PFKFB2, UBE3A, SLC16A3, METTL22, RASSF6, MALT1

Decreased expression (98):
ALDH1L1, XKRX, AJM1, GRHL3, COL11A2, KLHL34, LTC4S, IAPP, CDHR4, OR2A42, MT1M, ATXN7L2, CETP, GRAP2, MS4A15, GALNT9, GNRHR, MMP28, CSNK2A3, SPDYE17, CFAP299, GBX1, NPTXR, DNAI7, ORM2,
CISH, C2CD4D, FGR, SAMD15, HTR3E, SH2D4A, ACTA1, SLC2A11, SKP2, TIGD2, TADA2B, LGR5, PHYHIPL, DOC2B, PIP5K1A, TTLL1, ZDHHC20, RTKN2, MYO10, GSTM3, FUBP3, SRD5A3, SNX31, SPMIP8, CASS4,
CRACDL, DIABLO, YIPF2, ZNF723, TWF1, DDX51, PURB, ADAMTS3, NDUFS5, TGM2, GCKR, PCDHB4, METTL4, NCF2, CEND1, BEST2, HKDC1, SNX17, CNTN2, NUDC, NELFE, RARRES2, TIPARP, RFX1, ADD3,
RDH5, SMCR8, ARHGAP26, SH2D5, KCNJ11, DNAJA4, RMP24, HDGFL2, B4GALT6, PLAA, C8orf34, TAF5L, CHRM2, ST8SIA3, ACACA, MED12, SPTY2D1, ADPRHL1, FASN, FAM133B, PRPS2, ZNF248, RGMA

Set: MEPCE
methylphosphate capping enzyme.  (NCBI Entrez Gene Database, 56257)
